Set: CRCGN016_MCF10A.TP53.M_24H:D09
Species: Homo sapiens
Database: Harmonizome dataset Carcinogenome Chemical Perturbation Carcinogenicity Signatures
Description: tributyltin 0.11 um perturbation at 24 h in MCF10A.TP53.M (Carcinogenome)
Set type: small molecule perturbation
Association: gene-small molecule perturbation associations by differential expression of gene following small molecule perturbation
Measurement: gene expression by L1000 assay

Increased expression (18):
TCEA2, PPP1R13B, CARMIL1, HBA1, PPOX, ACAA1, TCTN1, COMP, GINS1, PHKA1, HBB, USP13, DYNLT1, RBM38, TPD52L1, WIF1, ADAT1, CHN1

Decreased expression (32):
- CNDP2 (carnosine dipeptidase 2)
- BASP1 (brain abundant membrane attached signal protein 1)
- SLC25A46 (solute carrier family 25 member 46)
- CRK (CRK proto-oncogene, adaptor protein)
- UFM1 (ubiquitin fold modifier 1)
- CHMP4B (charged multivesicular body protein 4B)
- SH3D19 (SH3 domain containing 19)
- HMGCS1 (3-hydroxy-3-methylglutaryl-CoA synthase 1)
- SORBS3 (sorbin and SH3 domain containing 3)
- TEX10 (testis expressed 10)
- CIAPIN1 (cytokine induced apoptosis inhibitor 1)
- SGK1 (serum/glucocorticoid regulated kinase 1)
- MT1X (metallothionein 1X)
- KDM3A (lysine demethylase 3A)
- GOLT1B (golgi transport 1B)
- MSN (moesin)
- PIH1D1 (PIH1 domain containing 1)
- PROSER1 (proline and serine rich 1)
- TIMP1 (TIMP metallopeptidase inhibitor 1)
- HMGCR (3-hydroxy-3-methylglutaryl-CoA reductase)
- TSPAN3 (tetraspanin 3)
- PITPNA (phosphatidylinositol transfer protein alpha)
- MRPS2 (mitochondrial ribosomal protein S2)
- SOCS6 (suppressor of cytokine signaling 6)
- TOR4A (torsin family 4 member A)
- CHORDC1 (cysteine and histidine rich domain containing 1)
- HMG20B (high mobility group 20B)
- TSC22D1 (TSC22 domain family member 1)
- GTF2F2 (general transcription factor IIF subunit 2)
- SOWAHC (sosondowah ankyrin repeat domain family member C)
- CWC25 (CWC25 spliceosome associated protein)
- ALDH7A1 (aldehyde dehydrogenase 7 family member A1)
